CPC011 PC3 24H-nelfinavir-10.0
Homo sapiens, Enrichr library LINCS L1000 Chem Pert

Set type: genes differentially expressed after treatment with a drug or compound
Resource: https://clue.io/

Up-regulated or higher (107):
ACOX3, ACSF2, ACTG1, ACVR1, ADCY2, ADH5, AKR1C2, AKT1, ANP32A, APOC4, APOD, APOE, ARHGAP28, ARID5B, ASGR2, ASIC2, ASRGL1, ATF1, ATP11B, ATP1A1, ATXN10, BIRC2, BRCA2, BTF3P11, BUB1,
C11ORF48, C11orf71, C2CD5, C5, CALM1, CASP10, CBLL1, CCDC106, CCDC59, CCL25, CD40, CD55, CDC14B, CDC25B, CDH3, CDHR1, CDKN2A, CDKN2D, CEBPD, CEP72, CEP76, CHEK1, CLCN7, CNPPD1, COPS7A,
CPD, CREB1, CRY2, CYLD, CYP2W1, DBH, DCAF10, DCAF11, DNMT3L, DPYD, DRD2, DSCR4, DSE, DSG2, DYNC2LI1, EHD1, ENPP1, EPOR, ERLIN1, ESR1, FBXO9, GRID2, GTSE1, H4C4, HNRNPH3,
HSD17B11, IDH2, IFNA2, JUN, LAMB4, MAIP1, MNAT1, NOP14-AS1, NUDT7, OR2B2, PAX4, PCDH7, PDLIM1, PLCE1, POLE2, PRCP, PRKAG2, PTK2B, RAD50, RAP1GAP, RBM15B, RETREG2, RRP8, SLC27A3, SMC1A,
SNCA, TANC2, TBXA2R, TRAPPC3, UTP25, VAV3, VWA7

Down-regulated or lower (28):
ACTB, AMD1, ANKRD2, ARL1, CDC14A, CDC16, CENPA, CES3, CLCNKB, COX5B, DTNB, FAM53B, GFI1B, GPLD1, GTF2A1, INHBE, IPO9, LCK, LOC1720, NPM1, NPRL3, OXCT1, PTPRC, QTMAN, RAB31,
SACK1E, STAT5B, WASF3
